Organism: Rattus norvegicus
Source: Enrichr library DrugMatrix
Set type: genes differentially expressed in rat or human cells and tissues after a compound
Resource: https://ntp.niehs.nih.gov/drugmatrix/

Up-regulated or higher (306):
Abcc1, Abi3bp, Abra, Acadvl, Acat1, Acss2, Add3, Adh1c, Adipor2, Adora3, Adprs, Auh, Aifm1, Aldh6a1, Anapc11, Ankmy2, Anp32a, Anp32e, Arhgef12, Arl1, Arl8b, Armc10, Arrdc2, Atp5f1a, Atp5f1c,
Atp5mc1, Baat, Banf1, Bckdhb, Bfar, Bmpr2, Bnip3l, Cacna2d1, Calm3, Camk2g, Cavin1, Cavin3, Cblb, Ccdc47, Ccn3, Ccnt2, Cd1d1, Cdc42, Cdc42ep4, Cdc50a, Cdh13, Cdk11bl1, Cdk19, Cebpd, Cert1,
Cidea, Cipc, Cisd1, Cisd2, Clcn1, Clp1, Cnot7, Col6a3, Cops9, Copz1, Cox8b, Cpd, Cpne3, Cpt1b, Creg1, Csde1, Ctla2a, Ctsl, Cul5, Cyb5b, Cyp26b1, Cyp4b1, Dab2ip, Dapk1, Ddc,
Ddx24, Ddx27, Ddx6, Decr1, Depp1, Dnajb9, Dpp7, Dram2, Dusp2, Dusp7, Dync1li2, Ece1, Eef1b2, Efr3a, Ehd4, Eif3a, Eif3g, Eif3h, Eif4ebp1, Eif5, Eln, Enc1, Esd, Etf1, F3,
Fam162a, Fgl2, Fh, Fhl1, Fhl2, Fitm2, Fkbp5, Fmc1, Fyttd1, Galnt2, Gatad2a, Gbe1, Gda, Glul, Gnao1, Gnb1, Gpcpd1, Gpr21, Hadh, Hadhb, Hbs1l, Hip1, Hmga2, Hmgn1, Hnrnpk,
Hprt1, Hspa5, Igfbp5, Inhbe, Irf2bpl, Irf7, Isg20l1, Itm2c, Ivns1abp, Kank1, Kcnk3, Klf15, Klf9, Kmt5c, Lamtor2, Ldb3, Lman1, Lmod2, LOC120101643, LOC690109, Lrg1, Lyve1, Macrod1, Maf, Map3k12,
Mdh2, Med1, Mef2a, Mgat3, Mmp2, Mrfap1, Mrpl15, Mrpl16, Mrpl18, Mrpl41, Mrpl43, Mtdh, Mxd4, Myh11, Myo9b, Ndufa10l1, Ndufa3, Ndufa5, Ndufaf8, Ndufb11, Ndufs7, Nexn, Nf1, Nfib, Nlgn2,
Nptxr, Nsmaf, Nt5e, Nup93, Oas1k, Oxr1, Pacc1, Palm2akap2, Park7, Pcbp1, Pccb, Pcmtd2, Pdk4, Pdlim3, Pdp1, Pecr, Pgap6, Pgm5, Phb2, Plbd1, Plekha1, Plekhf1, Plpp3, Pnpla2, Pola2,
Pole4, Popdc2, Ppargc1a, Ppp1r3c, Ppp3ca, Prkaa2, Psma4, Psma6, Psmd2, Psmd4, Ptpn11, Pts, Pxmp2, Pxmp4, Qki, Rab4a, Rapgef5, Rarres2, Rbbp7, Rbpms, Retsat, RGD1561181, Rhot1, Rnf166, Rock2,
Rpl23, Rpl32, Rpl39, Rpp14, Rps11, Rps15, Rps20, Rraga, RT1-Da, RT1-DMb, Rtn1, S100a9, Scn4a, Scn7a, Sdcbp, Sdhb, Secisbp2l, Sertad1, Sertad2, Sesn1, Sf3b2, Sfr1, Sgcb, Slc25a4, Slc7a6,
Sln, Snw1, Spsb1, Srgn, Srrm2, Srsf5, Stat3, Stmp1, Sult1a1, Dst, Sumo3, Tacr1, Tagln, Tbca, Tcf4, Tcp1, Tcp11l2, Terf2ip, Tmed7, Tmed9, Tmem126a, Tmem147, Tmem252, Tnrc6a, Tns1,
Tob2, Tor1aip1, Tpm2, Trappc2, Trappc5, Trim63, Tsc22d3, Tsc22d4, Tsen34, Tspan3, Ttn, Txlnb, Txn1, Txnip, Ube2b, Ube2j2, Ubl3, Uqcrh, Usp2, Utp3, Vdac2, Vdac3, Vegfa, Wbp1l, Wdr83os,
Wls, Ybx1, Ybx3, Ywhah, Zfand6, Zfp330

Down-regulated or lower (294):
Acadl, Acadm, Acads, Acot13, Acta1, Acta2, Actn2, Adprhl1, Akr1b1, Akr1c14, Akt1, Alas1, Alpk3, Ankrd10, Anxa5, Apoo, Araf, Arap1, Arhgap21, Arid2, Atp1b1, Atp5f1d, Atp5mc2, Atp5mc3, Atp5mf,
Atp5pb, Atp5po, Atp6v1h, Babam2, Bckdk, Bola3, Bsg, Btbd1, Btf3, Btg2, C20h6orf136, Casq1, Casq2, Cav1, Ccdc141, Ccng1, Cd36, Cd74, Cdv3l1, Chchd3, Chchd4, Chkb, Ckm, Clic4, Clns1a,
Col4a1, Copa, Cope, Coq10a, Coq3, Cox5a, Cox6a2, Cox7b, Cpt2, Crat, Cryab, Cs, Cspg4, Csrp1, Csrp3, Ctbp1, Cycs, Dcn, Dcxr, Dek, Dennd5a, Dhrs11, Dlat, Dlc1, Dnaaf9,
Dnajc15, Dnpep, Dsp, Dstn, Dusp3, Dynll1, Eci3, Eef2, Egln1, Egln3, Ehd1, Ehd2, Eif4a1, Eif4e2, Fabp4, Fam120a, Fam89b, Fblim1, Fbxw5, Fgf9, Fkbp1a, Fos, Fth1, G0s2, Gclm,
Git1, Gja1, Gmpr, Got2, Gpc1, Gpx3, Gstp1, Guk1, Hacd1, Hcfc1r1, Hk1, Hspa8, Hspb6, Hspb7, Hspb8, Hspe1, Ibsp, Idh3a, Idh3g, Immt, Inha, Inpp5a, Jtb, Jup, Kcnt1,
Kdelr1, Kiaa1191, Kmt2b, Lamb2, Lamtor1, Ldha, Ldhal1, Ldhb, LOC100910973, LOC685548, Loxl1, Lrrc4b, Lum, Maged2, Man1c1, Map1a, Marcksl1, Mavs, Mbd3, Med25, Mfge8, Mfn2, Micos10, Miga2, Mims1,
Mlip, Mlycd, Mmp15, Mpc1, Mpst, Mrpl11, Mrpl17, Mrpl28, Mrps23, Mrps24, Mtus1, Myadm, Myh9, Myl3, Ndrg4, Ndufb10, Ndufb5, Ndufb7, Ndufb8, Ndufs6, Ndufv2, Nedd8, Nit2, Nme2, Nnt,
Nr0b2, Ntmt1, Obscn, Ola1, Oxa1l, P4hb, Pabir1, Pcolce, Pcsk6, Pdk1, Pdk2, Pdlim1, Penk, Pfkm, Pgam1, Pgk1, Phldb1, Phospho1, Phpt1, Pkdcc, Pkp2, Plec, Plk2, Pln, Plxnd1,
Pnrc2, Ppfibp1, Ppif, Ppm1b, Ppp1cc, Ppp2r1b, Prdx2, Prkar1a, Prph, Psmb7, Psmd12, Psme4, Ptgis, Pttg1ip, Rab11a, Rack1, Raly, Rbis, Rcan2, Rhoa, Rhoc, Rpl10, Rpl29, Rps10, Rps17,
Rps8, Rpsa, Rrad, Rtl8a, Sccpdh, Scn1b, Scp2, Sec31a, Selenop, Serf2, Sert1, Sgta, Sh3bgr, Shank3, Slain2, Slc12a7, Slc25a20, Slc25a3, Slc2a4, Slc48a1, Slc4a3, Slc6a8, Smad5, Smim7, Smpd1,
Smyd2, Snx3, Sod2, Sorbs2, Sox18, Sparc, Spink8, Stx17, Tagln2, Tarbp2, Tie1, Tle5, Tln1, Tmem14c, Tmem223, Tmem38a, Tmem41a, Tmem50b, Tmem82, Tnni3, Tnni3k, Tpd52l1, Tpm1, Tppp3, Tpt1,
Trak2, Trappc2l, Trim72, Tspan12, Tuba1b, Tubb4b, Txndc12, Ucp2, Ugp2, Unc119, Uqcrc2, Urgcp, Urod, Vegfb, Vim, Vps29, Wdr13, Xirp1, Zeb1

Set: Candesartan-1300 mg/kg in CMC-Rat-Heart-5d
